CRCGN013_HEPG2_24H:E21
Homo sapiens, Harmonizome dataset Carcinogenome Chemical Perturbation Carcinogenicity Signatures

(e)-n-(4-(2-(3-methyl-6-oxocyclohexa-2,4-dien-1-ylidene)hydrazinyl)phenyl)acetamide 5.38 um perturbation at 24 h in HEPG2 (Carcinogenome)

Set type: small molecule perturbation
Association: gene-small molecule perturbation associations by differential expression of gene following small molecule perturbation
Measurement: gene expression by L1000 assay

Increased expression (30):
CXCR4, CCDC85B, STIMATE, LCN2, E2F2, ADRB2, DCUN1D4, GNAI1, GPER1, CEBPD, DYRK3, PPARG, RXYLT1, ADAT1, VAV3, PRR15L, RRS1, MAPKAPK5, TIAM1, TXNRD1, IKZF1, UGDH, CCNH, GPATCH8, ABHD4,
PLS1, CYP20A1, NUDT9, ABCB6, CHN1

Decreased expression (15):
AURKB SLC7A5 CHMP4B TNFRSF21 IARS2 DNTTIP2 WASHC4 DERA ANKRD10 VDAC1 RFC2 DNAJA3 GNAS PLK1 FIS1
